# GSE158834 7 V 4 PALMITIC ACID HUMAN

Organism: Homo sapiens
Source: Enrichr library RummaGEO DrugPerturbations 2025
Set type: genes differentially expressed after treatment with a drug or compound
Resource: https://rummageo.com/

Up-regulated or higher (1660):
CCNY, HLF, ACTL6A, MCTP2, VANGL1, ARID5A, PEX11B, TRMT10B, INTS12, ACTR6, MED23, PRELID2, PSMG2, MTMR6, ARHGEF6, ZNF239, UBE2D1, ANAPC7, NSUN4, MINDY2, ABRAXAS2, G3BP1, SYCP2, NLRP4, RPS6KL1,
CLIP1, PEX13, DAAM1, ZNF83, MRPL40, GEMIN7, RNF40, POLR3C, SNRNP35, HSP90AB1, ALDH16A1, TRAF6, AGTRAP, SLC25A30, SLC25A23, MTRR, GPAT3, POMT2, NSMCE4A, CDC37, RAD54L2, TBPL1, SLC19A1, ADGRL3, PCYT1A,
PIKFYVE, CILK1, CDKN2A, MAP7D3, PUS7L, ARMC9, STK10, ASRGL1, ZSCAN16, FUS, RBM10, HSPD1, COMMD2, AGPS, SIRAL1, TXNRD2, FASTK, TOR2A, VPS72, EHD3, DNAJC10, SPDL1, CR2, CIZ1, LZTR1,
ARMCX4, REEP5, HNRNPH3, PPP1R16B, CHMP1B, PIAS3, KIF11, LY6E, RALB, LMNB1, RPA3, MRPL54, PHF6, SEMA4F, MCTS1, CNOT6, SLPI, PALS2, ERP44, DNAJC24, EFHD2, STOML1, KCTD12, SF3B3, INTS5,
GPAT4, TMEM14C, SPECC1, ATG4C, CPVL, CNOT4, SLC25A43, LDLRAD3, IGSF9B, FAM229B, CCDC90B, PHKB, BIRC5, SH3D19, ZNF614, FOCAD, PARP12, SUMF1, NATD1, MEN1, CEP128, METTL26, DHRS4, TMEM132A, ZNF302,
SELENOI, IFRD2, TMOD3, VPS51, CXXC5, GHR, ZNF780A, ANKRD46, MAP7, FCSK, OGFRL1, EML4, GASK1A, LRIF1, LPCAT2, ITGB3BP, YIF1B, ARHGAP11A, DUSP22, NUS1, CFAP97, ZNF215, CCDC88A, EI24, MRPL3,
FAM53C, TIMM9, KANSL1, ARL6IP5, REX1BD, IER3IP1, SLC35A3, PRPSAP1, PI4KB, BRPF3, FAM234A, SLC25A12, ARHGAP28, CTSO, RAB3GAP1, TSLIG3B, ZNF540, IPO8, H1-10, RIOK2, MORC2, ZBTB39, SDAD1, HMOX1, ISOC1,
WDR11, TTK, ADAT2, ALDH1L2, LAMTOR5, FAM81A, CCDC117, STK33, TIGD2, HGH1, ZNF621, GNG12, MNAT1, PCDH7, ZBED5, TAMM41, ATP8B2, HYCC1, ALDH7A1, HDAC8, LACTB, KNTC1, SEC11C, YTHDC2, CTSH,
SPRED1, SLC4A11, TMEM181, NDUFV2, LUC7L, PUS10, SLC36A1, NHS, CTPS1, KIZ, CENPM, GTF3C3, SNPH, ZNF23, VDR, IQGAP3, ATP8B1, NDUFA9, ZNF365, ALG6, GUCY1B1, OGFOD3, GINS3, INTS2, GREB1L,
FEM1B, DGKZ, SSRP1, ANK3, MTM1, CYP3A5, KLHDC3, WASHC4, ZNF616, SUCLG2, LRIG1, SMIM8, CEP57L1, ZNF605, CDK12, BCS1L, VTI1B, TBC1D13, HEMK1, TBCCD1, RABGGTB, HGSNAT, FAM111B, GNG7, NUDT13,
GOLGA2, NDC80, PYCR3, ERAP2, TIMM8A, USP48, PRCC, C17orf75, PLEKHA1, TMOD2, KMT2E, THOP1, ICOSLG, PSRC1, ZNF619, USP54, DNAJB2, SLC24A1, TIMM21, DEPDC1B, ENKD1, HSPA1A, RUMY2, SEC23IP, PYURF,
GSPT1, SUCLG1, MAPRE2, ZNF358, DNAL1, GADD45GIP1, THOC7, KIF5B, ZMYND11, TACO1, ABCC5, NAP1L2, STX16, MACROH2A1, MARK2, BUB1B, TTC4, CDK5, SRD5A3, DMXL2, SMARCD1, BRD3OS, RAD50, MT2A, TRPC4AP,
CCND3, LMLN, GNA11, THG1L, ASXL1, TBC1D8B, APH1B, GABPB1, BOD1, LEO1, ZNF587B, ITFG1, TSC22D2, SLC35B2, OSGEP, NCK2, CCDC3, WDR19, GNB1, ZSCAN26, TRIM52, DPP8, ZBTB48, MMGT1, NRIP1,
NAT14, PEX12, PLAT, CSTF2, IGF2BP3, SMIM20, UNK, SLC38A9, EPS8, CSRP1, SLC27A4, SRPRA, IFNGR2, ITGA6, FITM2, RUSF1, ZNF671, AP3S2, TTC23, R3HCC1, ASB13, SPAG16, RBL1, ZNF570, TMEM59,
SCAND3, ATXN7, CENPS-CORT, RSAD1, ACAD8, KATNB1, BCAT2, TMEM109, HMGCL, SND1, HDDC3, MRPS26, HSPA5, PPIL1, TMEM185B, TTL, NDUFAB1, TMEM144, GTPBP2, AFDN, TXNL4A, ECT2, PIK3C2B, DNAJA1, AK1,
ZNF85, PKIG, TASOR2, MBTPS2, DPY30, FASTKD2, KIF20B, MICAL2, RNFT1, DMTF1, HEXB, MORN4, SPEF2, GAMT, ARMCX5, NME1, COQ3, ZNF30, FAN1, SAR1B, PYCR1, VARS1, COG4, MTIF2, MGA,
SELENOF, PIGU, REXO2, CRCP, TUT1, DYRK3, ZNF37A, EIF3J, ARHGEF1, ATG101, GPRASP2, CHST14, RNF2, ZDHHC23, ZNF32, MLF1, SKP1, SNAPC2, SNX17, PTGES2, H2AZ2, FANCM, VPS54, USP40, ZNF233,
FTSJ1, RBM39, HOXB13, PXK, AARS2, NUCKS1, NHLRC3, PJA1, PPIC, MDH1, TMEM150C, ZNF599, HMGA2, RNF115, STX18, CHCHD7, DHRS7, ALG10B, ARC, ZNF571, SPAG5, UBAP2, TTPAL, CEMIP2, TSPAN15,
DPF1, PITRM1, MSRB3, IFTAP, CCDC163, NHERF2, HP1BP3, CCT7, PRKAA1, DBF4, GPATCH1, DYNC1I2, POLR2L, SEC61A1, ZNF559, SEC13, NEK7, GMNN, APOOL, COPS7B, SEM1, TXNIP, RDH11, GPSM2, MICOS13,
CTNND1, LAS1L, SLC9A1, ZNF226, ABHD16A, PLPP6, ETNPPL, NEMP2, NOAZFP, SETD9, TBC1D19, NEK3, N4BP2L2, CEP76, SLC35B4, CCNI, THNSL2, MTNAP1, PBK, GJB7, FYCO1, ARV1, RBBP5, MRPL39, XK,
RNASEH2A, PSMD10, TBCK, FN3KRP, TMED1, AKAP3, DIS3L, HGS, ZNF445, VPS16, CBX1, SNAPC3, ARHGAP17, NPL, ANKIB1, PNRC2, JTB, CEP192, SERPINA2, EPHX1, PSMD3, LATS1, TMBIM4, FKBP5, FLOT2,
NEK2, ZNF700, MRTO4, SMC4, SYNJ2, DOCK1, TSEN15, ZNF225, MRPL1, DNAJC16, PCDHGC3, BCKDK, ZNF227, AUP1, CASP8, ROCK2, PRUNE1, MOB3A, RPS6KA4, SMARCE1, COA7, KLHL5, ZNF606, TRAK2, ABCB1,
TMEM167B, FAAP100, AQR, MON1A, ZNF485, MRPS33, SMG8, AP4E1, SEMA3A, GPATCH4, PROSER1, SGMS2, TRIM36, TOP2A, COMMD1, CEP43, TRAPPC10, EIF4A2, SLC39A11, KCTD17, SPCS2, PUF60, STAT2, NKIRAS2, DEF8,
PPP6R3, TMTC4, ARL8B, COQ5, PARVA, ZBTB10, NR2C1, SMIM30, ZNF649, ZDHHC16, ZNF780B, RBM15, TRIM44, ALG5, NDUFS4, SPC24, PHIP, SEL1L3, SUSD5, RWDD1, MTBP, ZMYM6, MED29, STOM, ZW10,
LPAR3, SLC33A2, AGBL5, SHTN1, NUF2, MAGT1, TMEM161B, MICU1, KIF6, SH3GL3, ENTPD7, SLC12A6, GGH, NEDD4, CC2D2A, DUS1L, DMAC1, SLC29A3, MPZ, PON2, STAT1, TCHP, ATL3, SCAF8, PCDHGA11,
CEP78, MAP3K10, UTP6, ZNF529, MGRN1, PRMT7, KLHL8, MANSC1, TMEM98, GTPBP8, HNRNPM, LDLRAP1, TRAM2, FAHD2A, PABPC4, TALDO1, UNC13B, IPO7, MT1X, UBE2Z, IDS, RAB30, POLD2, CFAP263, SRP68,
BDH2, RNF157, OSBPL6, SH3GL2, MITF, CLDN1, DYNLL1, CYB5R1, CCDC34, REEP3, UCKL1, ZNF212, TMEM216, ASF1A, STOX1, PPP1R37, ITSN2, CEP152, ZNF28, TMEM254, TTC8, DNAJC18, BRD8, NVL, MBNL1,
SNRPD2, BMS1, DIMT1, FMNL2, SORBS2, RANGAP1, TPD52L1, AKR1B10, CDC20, ZSCAN30, PAK4, ABLIM1, PROSER3, SLC6A17, CDC42SE2, FIGNL1, ANO5, NUP205, IFT46, ZNF235, IFT56, RRBP1, PRKAB2, LIN28B, NMT2,
RBM25, CREBL2, KDSR, ZNF433, EMC10, HAX1, ARSG, PREPL, CSNK1A1, RAB10, ZNF607, NLK, DSTYK, SRPRB, TTC27, THEM6, KAT14, MRPS23, ARHGAP21, NCEH1, EIF4G2, QSOX1, ITGA1, IFT38, TP53,
TEX9, GTF3C2, ZNHIT6, ZFYVE28, PKN2, SPOUT1, TNFRSF21, ARMH4, GPM6B, CEP164, IRAK1BP1, WDR35, WDR75, HYOU1, PIGM, G3BP2, RUNDC3B, ADD3, MATN2, SNX14, UNC119, ZNF205, ZNF224, ZNF45, EEFSEC,
TUBGCP5, DHRS4L2, RWDD2B, RAB33B, TMED9, TAF9B, RBM12B, RRP15, DNAJC13, EPB41L2, PRKD2, HDAC5, USP12, TRDMT1, GTF2H4, MPHOSPH10, MAP3K7, EIF2B3, NCAM1, KCTD20, PGM2L1, ZNF793, FAM78A, HIRIP3, DPH6,
TNFRSF11A, FBF1, HTATSF1, MOXD1, CLINT1, GGCX, HS1BP3, TIMP3, PLAGL2, SLC5A3, RTL5, NUDT9, HS6ST2, DARS2, SUCO, NKAP, DPH1, ZNF155, SLC22A17, TKFC, RIOX2, FGD4, ZNF280C, CYP2R1, MAP2K6,
SERINC3, RBM41, SEC22B, SH3BP5, URGCP, TAF15, CACFD1, TOP2B, ZBTB38, AGGF1, RARS1, UBE2D4, DPH5, ZNF664, ALG11, ZCCHC17, TRIP11, TMOD1, FSBP, ZNF234, ZHX1, MRFAP1, LIN9, TMEM35B, GABARAPL2,
NRP2, PRNP, COA1, RBM12, ZIK1, SPRYD7, SLC35B1, IGFBPL1, UBA3, PKP4, KAT6A, TBC1D32, MRPS2, CCAR1, ZNF786, SEPSECS, PTEN, C1orf159, KPNA2, NUP93, ZNF33A, MBNL2, MYO5A, VWA8, SLC35A5,
PXDN, ASAH2, ZNF623, AP5M1, STRADA, ZNF93, WDR31, ZNF420, CCDC138, ELOVL2, CNOT11, PTTG1, SLC44A5, ADGRA3, INIP, TRIM59, POLR3B, RIMS4, TAF9, EML2, ZNF184, CLPB, GPKOW, TTC5, ZFYVE16,
PTRHD1, MDP1, HSPA8, CHMP6, RPS27L, VPS50, KIF4A, TMEM168, LDLR, C1GALT1C1L, TYW5, MKKS, ARHGEF39, HMGN2, ELAC1, RAD17, POGLUT3, ALG8, MOCS1, WDR7, AAMDC, GLB1L2, CSRNP2, NECTIN1, FHIP1B,
AFAP1, ATF5, ZNF730, TAF6, ZNF66, GRN, RPAP3, MAST2, ZSCAN9, CEP104, ATF3, ZNF568, JRK, GPN1, NUTM2D, YY2, OAZ2, ST7L, HMG20A, TUBGCP3, WSCD1, LONP2, MKRN2, SYNJ2BP, PHF20L1,
MAP4K4, DYNLL2, RIMKLB, GGACT, ATP10D, TRAF3IP2, SRBD1, MTLN, MAN1B1, OSGEPL1, MIPEP, GAREM1, ENDOD1, CHCHD1, CHIC1, PCBD2, HNRNPA2B1, OGA, PES1, ZNF100, PMVK, GLTP, CEP95, POFUT1, ERBB2,
CDK5RAP1, RAB13, SLC45A4, CTDSP1, NDUFA5, SAE1, ULK2, MYCBP, NME6, MACROH2A2, SHCBP1, STX3, ZNF33B, PCDHB15, AMBRA1, ADI1, GLDC, PIGK, EZR, KIF23, FGFR1, UXT, BOLA3, SCAF4, ITGA3,
AKAP12, TGFBR2, RAD52, ZNF22, KRTCAP2, FRA10AC1, CHAMP1, BORA, CIAO2A, MRPS31, NXT2, POGK, ARHGAP18, CUL1, LAMA4, PALM2AKAP2, FAM222A, TAB3, HYCC2, OXCT1, HCCS, ZNF429, UQCC3, PRRT3, ELMOD2,
PIP5K1C, CKAP2L, GEMIN5, HSD17B4, PODXL2, REXO1, PRR11, NECAP2, TSEN2, DNMT3B, NSFL1C, STRADB, FAM168A, ATPAF1, TEX15, ZNF761, TRIM14, ITGAV, HSPA12A, MYCBP2, UBC, GSTCD, HIF1AN, ACADM, VAMP4,
WRNIP1, RINT1, CYFIP1, AMACR, VAMP7, PCBD1, CASP3, AASDH, BZW2, PRPS2, SERINC1, KLHL15, TLN2, USP13, SRSF8, FARSB, ZNF823, MARVELD1, TYW3, TEX261, PRIM1, GEMIN6, RAVER2, FLOT1, SH3BGRL3,
ANKEF1, DHRS11, COG2, B4GALT7, RPGR, MLH1, GOSR1, ZNF518A, KLHDC2, SLC9A7, MKS1, METTL15, JUN, CDKL5, PSTPIP2, BID, NDUFB3, NR2E1, TCTN3, MRPL35, BCAP29, ILK, CSTPP1, RBBP9, FYTTD1,
KCNC1, ZNF697, NOL8, RNF135, ERCC4, USP21, LHFPL2, PDPR, CHD4, SFPQ, ZKSCAN4, DNAJC15, SENP8, AGAP9, ATP2B4, NGFR, TNFRSF12A, DAB2, METTL5, CADM4, KIF20A, GALNT12, TMTC3, IFT54, NDC1,
MBLAC2, EIF2B5, CDKN2B, HFM1, CLCN5, KDM8, HNRNPH1, PUS7, FA2H, TPGS2, ZNF91, RPP21, FAM124A, OCRL, TRIM41, TPMT, PTGR1, RFX1, CCDC22, VPS37B, ZFP62, ZMYM1, ZSCAN21, MIS18A, SVIP,
RNF26, ULBP2, LARS2, EXOC1, TMEM242, KLRG2, ABHD2, ADAT1, CALM1, ZNF197, ATP5MF, ATP6V1E2, GABPB2, ZNF404, DENND4B, TASOR, ALKBH8, SAAL1, COPS4, NEDD4L, UTP3, SEPTIN8, COQ8A, ELP2, MRPL9,
DNAAF10, ZNF354B, EEF1AKMT2, C18orf54, IFT88, CREB1, LANCL2, HNRNPU, ZNF181, CMSS1, ARL6IP4, TRIM27, SETMAR, BSDC1, KIDINS220, POLR3F, ENOSF1, SORD, BLMH, ECD, HIPK2, KAT2A, LXN, MIF4GD, DHX29,
HNRNPK, ZDHHC6, TRUB1, CAMK2G, TOMM5, C2CD5, PRMT6, SORBS1, RSRC1, GTPBP3, MPLKIP, REPS1, OSBPL1A, RSPH3, TSPAN13, PIGY, PIK3C2A, ARPIN-AP3S2, CTDSPL, TACC3, CLBA1, POFUT2, EIF4E, ANKRD40, DUSP3,
GTF3C5, SH3BGRL2, MED20, PIGW, C11orf58, ZNF782, FAM241A, NEK4, RBM5, RAP1GAP2, MRPL19, CEP290, PPFIBP1, SPTAN1, KLF11, PEX3, ZKSCAN3, TTC12, CTNNB1, CLCN3, KIAA0586, MIA3, HPSE, RNF141, LSM6,
TNRC6A, STUB1, HACE1, KLHDC9, ARK2N, CHAC2, MTF2, AP1S3, MAGED1, CACNA2D1, ABI1, PRPF19, CD109, FKRP, PRX, ACSF3, SPA17, ASPM, RNASE3, KCNN4, GLMP, PPIP5K1, MTMR2, ZNF550, RUVBL1,
ERCC1, HINT2, ZCCHC4, ENTREP3, PFKFB2, TAFAZZIN, GFUS, ZER1, PPP1CC, ABCB7, MLLT6, PYGB, VPS4A, ZNF283, HADHA, THAP12, ANXA7, CDK8, KBTBD6, RBM28, PLEKHM1, TEX30, SLIT2, C1orf115, KDM1A,
PIGO, NOL6, SURF2, MRPS25, NDUFA1, ARL6, CLDN12, CMTR1, YWHAG, PGBD1, PLCB1, DPY19L1, FIG4, VDAC1, MAML3, CCDC181, ZNF703, MRPL48, RUMY3, CCDC6, COX4I1, CYP39A1, DTWD1, ADAM22, MTMR1,
POGLUT2, RASL10B, EPM2AIP1, F8A1, SH3KBP1, ATAD2B, CETN3, FASTKD1, CNIH4, GDPD5, COA3, TBC1D2B, ALAD, TM7SF3, VASP, USP32, PIGQ, ACTR10, SYTL4, MAP3K4, SS18, CUL7, DNAJB14, ARID1B, ZNF229,
GOLM1, EED, CNTRL, CAMK4, NHLRC2, NRIP3, NIN, CENPE, ENY2, ZFP41, CEP135, DHX16, NCLN, SERPINH1, STT3A, HSPA1B, STK36, SNX1, EFR3A, SNAPIN, ODF2L, TPX2, CPSF4, ZNF708, POGLUT1,
METAP2, MIOS, NRGN, MKX, LSR, COMMD7, SELENOH, PM20D1, HMMR, ADAMTS17, KCTD21, INO80C, KIAA1586, CYB5R5, RNASET2, TMBIM1, VRK2, MOSPD1, CHD6, UQCRB, ZNF496, FAM120A, XRN1, CALM2, AGFG1,
ANLN, MRFAP1L1, GSPT2, PDIA5, KCNH8, CASP7, CHORDC1, MRPS16, ATG13, ARID2, HELZ2, LRRC59, ZNF629, HADHB, SLC35A1, MARS1, PRDM2, PTPN21, U2SURP, PERP, COBLL1, ANAPC5, RING1, PAPOLG, BAK1,
CERS6, TRIP4, HOOK1, KPNA5, DFFA, FBXW7, INTS8, COX7A2L, PCSK5, PLEKHM3, PLK1, ABCD4, TLK1, RANBP6, DNAH14, RIC8A, RRP12, TIMM17B, HAUS5, URB1, NUDT12, ZNF223, TMEM214, NME5, SENP6,
CDK11A, KIF3C, OSBPL10, RNF128, ITGA5, NBAS, NABP1, ZNF440, CASC3, ZNF354A, TMEM67, DPY19L4, DYNC2I2, PRKD3, NEU3, CRBN, XYLB, CACTIN, NDUFC2, DNAJC12, AIMP1, IFT70B, AGK, RUMY1, KBTBD7,
CPEB1, AP1G1, KIF18B, POLR1H, PUDP, KDELR2, C5orf63, RAPGEF2, MRPL46, MRPS10, PXMP2, MRPL58, DMRTA1, MRPL30, EMB, TEP1, EXO5, CD302, MXD1, LRRIQ1, ANXA1, SLC37A3, CYP4X1, COX11, GSTZ1,
SNRPA, ZNF879, ASAH2B, ZWINT, ROCK1, EIF4EBP2, ZNF106, REPS2, TRIM28, MND1, B4GALT6, USP7, TUBE1, SMIM13, TEX2, AMMECR1, AMZ2, SP8, ERAL1, RELCH, H1-0, PNPO, SNX19, DDX1, GSN,
NFATC2IP, DDHD2, TMEM177, MMACHC, DHDDS, CPE, CCDC121, GCAT, PBLD, IGF2BP2, WDR70, ZNF24, DDX5, RUFY2, TMEM184B, ZNF425, PIK3R3, ZNF501, IL1RAP, HMG20B, SLC25A32, COL4A5, CPNE3, MARCHF8, ACP6,
HAUS1, SRSF2, TPM3, VPS25, EFTUD2, MRPS11, CYP4V2, MAPKAPK3, PPRC1, ZNF260, PWWP3A, ODAD2, MAPK8, MAGEH1, NPHP3, H4C15, S100A11, UBA5, ZNF280D, RAI1, LMBRD2, RNF168, TRAPPC8, ZNF43, DOP1B,
ZNF674, MCF2L, ATF6, SYPL2, RBM45, GFM2, ZNF222, RNASEH2C, UBXN11, PROC, SCRIB, FAM217B, SLC6A4, CLSTN1, ULBP3, TRAPPC13, ZCCHC10, GSDME, LZTFL1, FRS3, ESF1, ATF6B, NSD3, DDX18, DSG2,
COX16, ENTPD1, NDUFA2, CENPA, COMMD10, CALD1, ZNF791, ZNF589, SSR1, PEG10, SF1, CALCOCO1, P3H2, RXRB, MRPL16, PIN4, ZNF569, LCA5L, AAAS, CDCA7, RHOB, SAPCD2, UBL3, MPHOSPH6, JUP,
DTD1, RAB29, TMEM175, ZNF696, SNX15, PIK3R1, TSFM, DCLRE1A, POLK, ALPK1, IMPACT, EFHC1, DNAJC19, SNX18, MARCHF5, EMC1, MAN2C1, PARP4, ANKLE2, RET, RBL2, RNF187, TARS2, PPP1R14C, CENPF,
PPP2CB, GOLPH3L, SLC25A24, CDC42, ZNF19, FZR1, ARMCX6, CUL9, GORASP1, FKTN, ARMC8, TFCP2L1, PLCG2, TRO, ATF7IP, TP53BP1, ULBP1, OAS3, BCORL1, MATR3, CNTNAP2, HCFC1R1, NAAA, XTBD1, RMP24,
WDR36, MED16, PEX14, RBM4, IKZF2, TMEM87B, ARFGEF1, NEMP1, DCP1B, MRPL41

Down-regulated or lower (1310):
AATF, ABAT, ABCB6, ABHD17C, ABHD18, ABHD8, ABR, ACAD11, ACADSB, ACD, ACER3, ACLY, ACO2, ACTG1, ACVR1B, ACVR2B, ADAM15, ADAMTS13, ADGRV1, ADIPOR2, ADM, ADM2, ADNP2, ADRM1, ADSL,
AFF2, AGAP3, AGO3, AGPAT5, AHSA1, AKIRIN2, AKR1B1, AKT1S1, AKT3, ALCAM, ALDH18A1, ALDH1A2, ALDH2, ALDH6A1, ALG12, ALKBH5, ALKBH7, ALMS1, ALYREF, AMBN, AMN1, ANKRD16, ANKRD9, ANP32A, AP1G2,
AP3B2, AP5B1, APAF1, APEX1, APPL2, ARB2A, ARFIP2, ARG2, ARHGAP35, ARHGDIA, ARHGEF17, ARHGEF2, ARHGEF25, ARHGEF37, ARHGEF40, ARID3A, ARL3, ARLN, ARMCX2, ARRB2, ARTN, ASPNAT, ASS1, ATF7-NPFF, ATG4A,
ATG4D, ATN1, ATP5F1B, ATP5MJ, ATP6AP1, ATP6V1B2, ATP6V1E1, ATXN10, ATXN2, ATXN2L, AURKAIP1, AVPI1, B4GALNT4, B4GALT1, BAG1, BAIAP2L1, BAMBI, BASP1, BAX, BAZ1A, BCAP31, BCL11A, BCL11B, BCOR, BHLHE40,
BICDL1, BKGD, BLOC1S1, BMP2, BMP8B, BNIP3, BNIP3L, BOC, BOLA2-SMG1P6, BOLA2B, BRSK1, BRSK2, BTBD2, BTG1, BUD31, BYSL, C12orf57, C15orf61, C17orf100, C1D, C1QBP, C22orf39, C6orf136, C8orf58, C8orf88,
CAB39L, CADM1, CALCB, CAMKK1, CAMLG, CAND1, CAP1, CAPN1, CAPN10, CARS2, CBFA2T2, CBR1, CBX2, CC2D1B, CCAR2, CCDC127, CCDC136, CCDC51, CCNB1IP1, CCNG2, CCNT1, CCT2, CD24, CD320, CD55,
CD59, CD63, CD99, CDC25B, CDH15, CDK16, CDK4, CDON, CDT1, CECR2, CENPT, CENPV, CENPX, CEP250, CEP89, CERS1, CHCHD2, CHD3, CHGA, CHMP2A, CHMP4C, CHMP5, CHMP7, CHPF, CHRM4,
CHST11, CHST3, CHTOP, CIAO3, CITED1, CKB, CLCN2, CLCN6, CLEC17A, CLK3, CLN3, CLPP, CLTRN, CNN2, CNN3, CNOT9, CNPY3, CNPY4, CNRIP1, CNTN4, COASY, COCH, COL13A1, COL27A1, COL2A1,
COL4A2, COMT, COMTD1, COPS3, COQ6, CORO1C, COX5A, COX6A1, CPNE7, CPSF7, CPTP, CRELD2, CS, CSAD, CSK, CSNK1E, CTDNEP1, CTDSP2, CTSB, CTSL, CTTN, CUL4A, CYB561A3, CYB561D2, CYB5D1,
DACT1, DAND5, DAXX, DAZAP2, DBNDD2, DBT, DCAF11, DCAF4, DCAKD, DCLK1, DCTN2, DCXR, DDHD1, DDIT3, DDIT4, DDR2, DDRGK1, DDTL, DDX17, DDX39A, DDX39B, DDX59, DENND3, DEPDC5, DERL2,
DFFB, DGKH, DHCR7, DHRS3, DHX37, DIAPH1, DIRAS1, DLC1, DLX1, DNAJC14, DNAJC27, DNHD1, DNPEP, DPY19L3, DRAP1, DSC3, DSPP, DUS3L, DVL1, DVL2, DXO, DZIP3, E2F1, EAF1, EARS2,
EBF2, EEF1A1, EEF1B2, EEF1D, EEF2, EGLN3, EIF1, EIF1AD, EIF2AK1, EIF2AK2, EIF2B2, EIF2S3, EIF2S3B, EIF3D, EIF3F, EIF3I, EIF3K, EIF3L, EIF4A1, EIF4A3, EIF4B, EIF5AL1, ELK4, ELL3, ELP5,
EMD, EME1, ENDOG, ENO2, ENTR1, EPAS1, EPHA4, EPHB4, EPPK1, ERH, ERP29, ESRP2, ESRRA, ESS2, ESYT1, ETFDH, ETS2, EXD2, EXOC7, EXPH5, FAABTP, FAAP24, FADS2, FAM120C, FAM156A,
FAM161B, FAM20B, FAM216A, FAM219A, FAM221A, FAM241B, FAM50A, FAM89A, FASN, FASTKD4, FAU, FBLN1, FBRS, FBXO17, FBXO25, FBXW5, FCF1, FCGRT, FDFT1, FDPS, FGFR2, FHOD1, FKBP14, FKBP2, FKBP4,
FLII, FLNA, FLRT2, FLVCR1, FOXA1, FOXB1, FOXD2, FOXM1, FSTL1, FSTL4, FXR2, FZD1, FZD5, FZD7, FZD8, FZD9, GABARAPL1, GABRB3, GALNT3, GALP, GALR2, GAPDH, GAREM2, GARIN5A, GAS2L1,
GATA2, GATC, GATD3, GBA1, GEMIN4, GHITM, GID8, GLOD4, GLUL, GMEB2, GMPR2, GNA13, GNAS, GNAZ, GNB1L, GNB2, GNG4, GNPAT, GNPDA1, GNPNAT1, GNPTG, GOLGA7B, GOLGA8H, GPANK1, GPATCH3,
GPBP1L1, GPN2, GPR108, GPR137C, GPR155, GPRC5A, GPS1, GPS2, GPSM1, GRAMD1A, GRAP, GRID1, GRINA, GRK4, GRM8, GSE1, GSTP1, GTPBP6, GUCD1, GYS1, HACD3, HASPIN, HAUS2, HAUS4, HDAC6,
HECTD1, HERC5, HHAT, HINT1, HIVEP1, HLA-C, HMBOX1, HMCES, HMGA1, HMGCS1, HNRNPF, HNRNPUL1, HOMER2, HOOK2, HOXA10, HOXA3, HOXA4, HOXA5, HOXA6, HOXB3, HOXB6, HOXB9, HOXC11, HOXC13, HOXC4,
HOXC6, HOXD10, HOXD3, HS3ST3A1, HS3ST3B1, HSD11B1L, HSD17B6, HSD17B7, HSF1, HSPE1, HSPG2, ID1, ID2, ID3, IDH3G, IDI1, IFI16, IFNLR1, IGF2R, IGHMBP2, IL6ST, INF2, INHBE, INSIG1, INTS10,
INTS9, IQCB1, IQCE, IRAK3, IRF2BPL, IRX3, ISOC2, ITGAE, ITGB1, JAG1, JAG2, JMJD6, JOSD1, JOSD2, JPT2, KANK2, KAT5, KAT7, KBTBD4, KCNH2, KCNJ8, KCNK1, KCTD11, KCTD13, KCTD15,
KCTD16, KCTD9, KDELR1, KDM5B, KDM5C, KDM6B, KIAA0753, KIF13B, KLC4, KLHDC10, KLHL22, KLHL3, KMT5A, KPNA4, KPNA6, KPNB1, KPTN, KRABD3, KRT19, KRT8, KXD1, KYAT1, L2HGDH, LAMA5, LAMP1,
LAMTOR3, LARGE2, LDHA, LDHB, LDLR, LEMD2, LENG1, LETMD1, LGALS3BP, LGR5, LHX4, LIN52, LIN7B, LLGL1, LMF2, LOC102724023, LOC102724560, LOC112694756, LONP1, LONRF1, LONRF3, LOX, LPCAT1, LPCAT3, LRFN4,
LRIG3, LRP10, LRP11, LRP12, LRP3, LRRC41, LRRC42, LRRC45, LRRC61, LRWD1, LSM3, LTAP1, LYPD1, LYSMD1, LZTS2, MAF, MAFG, MAGI1, MANEAL, MAP1B, MAP2K1, MAP2K4, MAP6, MAP7D1, MAPK1,
MAPK12, MAPK3, MAPK7, MAPK8IP2, MARCKS, MASTL, MAZ, MBD6, MBOAT2, MCPH1, MCRIP2, MDH2, MDK, MED10, MED11, MED22, MED9, METTL17, METTL25B, MFGE8, MGST1, MICA, MIEF2, MINAR1, MIPOL1,
MIURF, MLF2, MLH3, MLLT11, MLST8, MLXIPL, MMAB, MMP24, MMUT, MOAP1, MON1B, MOSPD3, MOV10, MPDU1, MPST, MRGBP, MRM3, MROH6, MRPL34, MRPL36, MRPL40, MRPL41, MRPL51, MRPL52, MRPS15,
MRPS21, MRPS7, MSMO1, MSX1, MSX2, MTFR1L, MTHFD1, MTRF1, MTSS2, MTURN, MTUS1, MUCL3, MUSK, MVB12A, MVD, MYADM, MYBBP1A, MYG1, MYH10, MYL6B, MYOM2, MZT2A, MZT2B, NAA38, NABP2,
NACA, NAGLU, NAMPT, NAT8, NAT9, NAXE, NBPF10, NBPF15, NBPF20, NCAPH2, NCOA3, NDEL1, NDNF, NDUFAF6, NDUFS3, NEFL, NEFM, NEIL2, NEK9, NELFA, NELFCD, NELFE, NELL2, NF2, NFATC4,
NFE2L1, NFKBIL1, NGDN, NHLH2, NHLRC1, NID2, NIT1, NKX3-1, NLGN2, NMNAT1, NNT, NOCT, NOG, NOL9, NOMO2, NOP53, NPDC1, NPEPPS, NPIPA9, NPNT, NPPC, NPRL3, NR2F1, NR2F6, NR4A1,
NR4A2, NRDE2, NSDHL, NT5C, NT5C3B, NT5DC2, NUDT18, NUDT2, NUDT5, NUMBL, NUP37, NUP88, NXN, NXPH4, OGG1, OTULINL, OVCA2, OVGP1, P3H3, PACS2, PAFAH1B3, PAICS, PALS1, PANK4, PAQR4,
PARP3, PATJ, PATZ1, PAX9, PAXIP1, PBRM1, PCYT2, PDCL3, PDP2, PDPK1, PDXP, PEBP1, PELO, PELP1, PEX11A, PFDN4, PFKFB4, PFKP, PFN1, PGAM5, PGBD5, PGLS, PGP, PHACTR1, PHB2,
PHC1, PHC3, PHF1, PHF21B, PHF23, PHF8, PHGDH, PIM2, PIM3, PIP4K2B, PIP4K2C, PIPOX, PITHD1, PITPNA, PKN1, PKN3, PLCG1, PLCXD1, PLD3, PLD6, PLEKHH3, PLEKHO1, PLIN1, PLOD2, PLP2,
PLPBP, PLS3, PLXDC1, PLXNA3, PMEPA1, PMS2, PNMA1, PNMA2, PNPLA6, POLD1, POLDIP2, POLDIP3, POLE, POLGARF, POLR1B, POLR2H, POLR2J, POLR3D, POLR3K, POLRMT, POMK, POPDC1, POTEF, POU3F3, PPIA,
PPM1G, PPME1, PPP1R11, PPP1R12B, PPP1R35, PPP1R9B, PPP2R2A, PPP3CC, PPY, PRC1, PRDM8, PRDX1, PRDX2, PRDX3, PRDX4, PRDX5, PRKCD, PRKG1, PRMT1, PRPF6, PRR14L, PRR7, PRRG2, PSMA6, PSMA7,
PSMB2, PSMB4, PSMB5, PSMC1, PSMC3IP, PSMD5, PSMD9, PTCHD1, PTGES3, PTMS, PTPN9, PWP1, PYCR2, PYGL, QARS1, R3HDM2, RAB11FIP5, RAB24, RAB34, RAB38, RAB3A, RABL3, RABL6, RACK1, RAD23A,
RALGDS, RANBP1, RANGRF, RARB, RASGEF1B, RASSF1, RBBP4, RBM15B, RBM18, RBM19, RBM23, RCC1, RECQL4, REEP4, REXO4, RFC2, RFC5, RFLNB, RFNG, RFXANK, RGL2, RGS9BP, RHBDD3, RHOC, RHOT2,
RILPL1, RIMOC1, RIN3, RITA1, RNASE1, RNASE7, RNASE9, RNASEK, RND3, RNF103-CHMP3, RNF138, RNF167, RNF169, RNF220, RNF41, RNF5, RNPS1, RORA, RPL10A, RPL11, RPL12, RPL13A, RPL14, RPL17-C18orf32, RPL18,
RPL19, RPL23A, RPL26, RPL27, RPL27A, RPL28, RPL3, RPL31, RPL32, RPL34, RPL35, RPL36, RPL36AL, RPL37, RPL37A, RPL39, RPL41, RPL5, RPL6, RPL7A, RPL8, RPLP0, RPLP1, RPLP2, RPRM,
RPS10, RPS10-NUDT3, RPS11, RPS12, RPS13, RPS14, RPS15A, RPS16, RPS18, RPS19, RPS2, RPS21, RPS27, RPS29, RPS3, RPS3A, RPS4X, RPS5, RPS6, RPS6KA5, RPS8, RPS9, RPSA, RTL6, RUNDC3A,
RUNX1T1, RUNX2, RUSC1, RYR2, S100A9, S100PBP, SAC3D1, SACK1G, SACK1H, SAMD1, SAMD11, SAP30, SART3, SAT2, SBF1, SBNO1, SC5D, SCAMP5, SCAPER, SCARF2, SCD, SCD5, SCIN, SCML1, SCO1,
SCUBE1, SCYL3, SDC2, SDC4, SDCBP2, SDF4, SDHA, SDR39U1, SECISBP2, SEH1L, SELENOO, SENP1, SENP3, SEPHS1, SEPTIN11, SERGEF, SERPINE2, SERTAD4, SF3A2, SGCD, SGTB, SH3GLB2, SH3YL1, SHB, SHKBP1,
SHLD2, SHMT1, SHMT2, SHOX2, SIMC1, SIN3A, SIX1, SIX4, SLC13A4, SLC15A4, SLC16A13, SLC1A5, SLC20A1, SLC25A1, SLC25A10, SLC25A11, SLC25A17, SLC25A29, SLC25A3, SLC25A35, SLC25A4, SLC25A42, SLC25A6, SLC2A1, SLC2A10,
SLC2A4RG, SLC2A6, SLC36A4, SLC38A1, SLC39A1, SLC39A10, SLC39A14, SLC39A9, SLC41A1, SLC41A3, SLC4A8, SLC61A1, SLC6A8, SMAD6, SMAD7, SMAD9, SMCR8, SMIM11, SNAP25, SNAP29, SNCA, SNRNP25, SNRNP48, SNRPA1, SNRPB,
SNRPD2, SNX22, SNX6, SOAT2, SOCS4, SOD2, SORCS1, SOX11, SOX12, SOX7, SOX9, SP2, SPAG7, SPINT1, SPRY1, SPRYD3, SPTB, SRC, SREBF1, SREBF2, SRF, SRRM1, SRRM5, SRRT, SRSF4,
SRXN1, SSR4, ST6GALNAC6, STAC3, STARD4, STAU1, STC1, STC2, STK11IP, STK35, STMN3, STON1, STX10, STX4, STXBP4, SUGP2, SULF2, SULT1A1, SULT4A1, SUPT16H, SVBP, SWT1, SYDE2, SYNGR1, SYS1,
SYT12, SYT14, TADA3, TAF6L, TAS2R10, TATDN2, TBC1D22A, TBC1D3L, TBC1D5, TBKBP1, TBL1XR1, TBL2, TC2N, TCAF1, TCEAL6, TCF20, TCF25, TCF7L1, TCP1, TCP11L2, TEF, TENM3, TENT5C, TFDP1, TFIP11,
TFPT, TFRC, TGIF2, THAP1, THAP3, THAP4, THOC5, TIGD5, TINF2, TIPARP, TIPE1, TKT, TLE1, TLE3, TLE5, TMBIM6, TMED10, TMED3, TMED4, TMEM101, TMEM120A, TMEM132E, TMEM143, TMEM147, TMEM179,
TMEM183A, TMEM198, TMEM222, TMEM225B, TMEM256, TMEM79, TMEM97, TMSB4X, TMTC1, TMUB2, TNFAIP8L2-SCNM1, TNFRSF10A, TNFRSF10B, TNFRSF10D, TNFRSF6B, TNKS, TNNC1, TNPO2, TNRC18, TOE1, TOP3A, TOPBP1, TOR1A, TPCN1, TPI1,
TPM4, TPT1, TRAPPC1, TRIB2, TRIM35, TRIM47, TRIP10, TRIP6, TRMO, TRMT10A, TRMT2A, TRMU, TSC22D3, TSPAN12, TSPAN3, TSPAN7, TSPO, TSR1, TSTD2, TTC38, TTLL11, TUBA1C, TUBG1, TUFM, TULP4,
TWIST1, TXN2, TXNDC16, TXNDC17, TYSND1, U2AF1L4, U2AF2, UBA52, UBAC1, UBALD1, UBE2C, UBE2G1, UBE2M, UBE2QL1, UBE2Z, UBE3B, UBL4A, UBR4, UBXN1, UBXN8, UCHL1, UCK1, UCP2, UFC1, UFD1,
UNC13A, UNC5D, UPF2, UPF3B, UQCC6, UQCR11, UQCRC1, UQCRH, UROD, USF2, USF3, USP11, USP36, USP43, USP5, UTP18, UTP4, UTRN, UXT, VAT1, VCP, VEGFA, VEGFB, VIM, VPS13A,
VPS53, VTA1, WASHC2A, WDR1, WDR13, WDR18, WDR45B, WDR76, WNT5A, WRAP73, WSB2, WWC2, XPO7, XRCC3, XRCC6, XYLT1, YRDC, YWHAE, YY1, ZBED4, ZBTB1, ZBTB18, ZBTB2, ZBTB37, ZBTB7B,
ZC3H8, ZDBF2, ZDHHC11, ZFAND2A, ZFYVE19, ZHX2, ZNF121, ZNF141, ZNF143, ZNF25, ZNF282, ZNF286A, ZNF335, ZNF341, ZNF395, ZNF410, ZNF423, ZNF444, ZNF503, ZNF511, ZNF543, ZNF584, ZNF608, ZNF692, ZNF740,
ZNF747, ZNF75D, ZNF8, ZNF821, ZNF850, ZNFX1, ZNG1E, ZRANB3, ZSWIM7, ZSWIM8

Study: GSE158834
